Ascorbic-Acid
Homo sapiens, Enrichr library LINCS L1000 Chem Pert Consensus Sigs

Set type: genes differentially expressed after treatment with a drug or compound
Resource: https://maayanlab.cloud/sigcom-lincs/#/Download

Up-regulated or higher (250):
PLAU, CGRRF1, GMDS, S100A9, GLUD2, TXNDC9, GATA4, FBXO21, EGLN3, GLRX, ATG5, DYNLT1, GCNT3, IL18, GTPBP8, RAD51AP1, PPP2R3C, KRT16, AZU1, GBA3, TRIM14, ZNF532, NUP54, SLC25A46, SRC,
CLIC4, CST6, IL1R2, HS3ST1, ECM1, MMRN1, TESC, SCP2, CASP8, RGS13, PLS3, SLCO3A1, CLDN10, AIM2, GALNT3, TNFRSF11B, DAPK1, S100A8, AKR1C3, PPP1R3C, YWHAQ, MSH2, MRPS30, PKM, GINS4,
ILF2, SST, MMP8, MSMB, MYRF, PSMA5, PALB2, WDR48, CST7, RAC2, SLC16A1, CCNA2, LMOD1, NIT1, SUMO3, RBBP4, RPS5, ALDH1A1, HBB, CCT4, PRKAA1, ACSM3, RRP8, GSTA1, SERPINB3,
PLAC8, APOL1, COMMD3, PTGIS, KRT18, NUP85, TARP, DSE, TFDP1, HOXC6, TGFBR2, ACAA1, UPK1B, S100A12, SPRR1B, CYREN, IFRD2, GSTO1, TM4SF1, ABCB1, COXFA4, MS4A3, PSMB1, TCF21, PSMA6,
PLS1, ANXA1, CPD, HOPX, KDELR3, GATM, ELL2, CXCL6, CPA3, ARL14, POGLUT2, PSMC3, SLCO4A1, AGTR1, MRPS18A, DUSP11, PRKD3, NDRG1, CXCL5, FABP6, PRTN3, ACE2, PDZK1IP1, MPO, CORO1C,
LYZ, ADH5, NEFM, SLC3A1, IPO13, ELANE, PLN, UGT2B28, SELENOT, STOML2, RAB32, NCAPD3, ADAMTS1, TUBA4A, HIKESHI, NUP155, TM4SF20, FRMD4B, CYB5R4, TCN1, B4GAT1, MCM2, VNN1, ENPP2, SQOR,
PCID2, SCEL, ORM1, HTR2B, KCNJ15, CLN5, LGR4, ANXA4, TM4SF4, GBP2, HSPA8, SNX10, TFEC, ANXA10, RPS6KA2, CALCRL, CTSG, COMMD8, LIPA, TRMT61B, RALB, MN1, PON2, TSPAN8, NR1H4,
CHD1L, FLT3, WNT5A, TFPI, ADAM28, SERPINE2, MMADHC, TFF1, ORC1, RNF128, RNASET2, SULT1C2, ABCD3, NDNF, RTCB, GNLY, HSPB8, GTF2B, SNRPG, RHOBTB1, FYCO1, EPHA3, S100P, NNMT, FGD6,
ITGAE, HGD, TFF2, MLH1, CSTA, DKK1, ADGRG6, DAZAP2, P3H2, IFNGR1, RPF1, CLEC2B, KLK6, CFI, UNC13B, PCNA, DPYSL3, GAPDH, MAP7, PCLAF, FLI1, S100A7, IFNG, RANBP1, ALDOB,
ADIRF, NDC1, FANCG, PSMB3, TLR4, ANPEP, GLRX3, KCNK5, PRIM2, EAF2, NTRK2, DDX1, AOPEP, UMPS, RNASE2, SERPINB6, PDZK1, TSPAN1, PSMD5, AQP1, DHCR24, CXCL11, TBL1XR1, TALDO1, DSG3

Down-regulated or lower (245):
EPHX1, ARHGEF6, TMSB15A, GPRC5B, KDM6B, TMEM176B, NRN1, JMJD6, RRP12, TCF7, ARHGEF40, ZNF423, TENT5A, GANAB, IL7R, SMAD1, EFNB2, NCAM1, TRIO, TRIB3, EDNRA, DAAM1, MAP1LC3B, ZC2HC1A, GOLGA8H,
BRD4, DNAJA3, FGF9, NRCAM, PLAT, FMOD, TM9SF3, OS9, RALGDS, METRN, PLXNC1, SERPINB9, C1R, NAA15, SOWAHC, PDPK1, ABL1, NBPF10, MSX1, PIK3R1, WBP1L, MFHAS1, BCHE, HSPG2, PDZRN3,
TCF7L1, STX1A, SPARCL1, BRD2, NID2, PLIN1, KMT5B, MAN1C1, TCTA, SATB2, MT1X, IGF1, COL7A1, ESF1, IGFBP5, BTG1, PRKCSH, ZIC1, TAPBP, COL5A2, PPP2R5E, ACTN4, MICB, STUB1, PLCB3,
FABP4, RNF167, GEM, BCL3, ZKSCAN1, LIF, PLVAP, PLPP3, MSL1, ANGPTL2, VPS13B, AGT, ZBTB18, CLCN3, PER2, JUND, CHP1, ARL4D, XAF1, TGFB3, MKNK2, KLK11, CSNK1E, MAFB, GGH,
CELF2, MTDH, WWC3, PTX3, IRF7, LEF1, KLF5, APOLD1, CRISPLD2, EIF4EBP2, MX1, UBE2S, FOSB, RRBP1, TMBIM6, CAP2, MTERF3, SOX9, PRKCB, PWWP3A, THY1, INSR, TBL1X, TOMM20, IRS1,
CSRP2, IER5, SPTSSA, FAM110B, LGALS3, STC2, OPN3, SLC20A1, WEE1, LPL, CHI3L2, SYT11, ARHGAP33, PLXND1, ENO2, KLF10, RBM47, WDTC1, CHST2, PLTP, LAMP5, PTP4A3, PDIA3, FOS, C2,
ATP6V1D, CD36, SCGB2A2, RBBP6, PEG10, TNFAIP3, MICAL1, IFFO1, PAN2, SLC27A3, ACTN1, ACSL3, PHF1, PSMD10, CD74, SH3BGRL, SCG5, PLXDC1, MARCKS, RETREG2, WASL, THOC2, ATP2B4, RUBCNL, ZNF91,
SRRM2, TM7SF2, CDKN1B, FKBP11, RRAGD, IGF2BP3, EXPH5, KCNQ1, ADGRG1, CDH1, LRRFIP1, CREB1, PRKAR2B, MBD2, TNFSF4, GMFG, MPPED2, RRS1, UGDH, EPHB2, OXR1, CHMP4A, NPIPA1, SCUBE2, ANKRD11,
MBOAT7, TIPARP, LTB, CD81, NR2F1, IFI6, CRIP1, OLFML2A, ATP1B3, DDIT4, CLGN, ARHGEF2, KRAS, CCDC47, LMNA, BMP4, NFAT5, ASPN, APOD, BAZ2A, CDKN1A, CUEDC1, TPD52, GPX3, PLA2G15,
HILPDA, NFIC, UCP2, CLDN3, CSAD, CD14, CRIP2, SERINC5, GDF15, INHBB, DUSP5, SOBP, NLRP2, CP, WIPF2, GNAS, RGS16, HSPA1A, SLC26A2, IRS2
